BG-1026
Homo sapiens, Enrichr library LINCS L1000 Chem Pert Consensus Sigs

Set type: genes differentially expressed after treatment with a drug or compound
Resource: https://maayanlab.cloud/sigcom-lincs/#/Download

Up-regulated or higher (248):
TNFAIP8 GDF15 WASHC5 IMPA2 KRT15 TIPARP NXN G3BP1 CMC2 RAD23B CRABP2 ABI1 PITPNC1 LEF1 CYFIP2 CEMIP SHOX2 VAMP3 CTNND1 HEBP1 NOTCH1 DUSP2 AMPD2 HLA-F KLHDC2
S100A8 CD19 PCMT1 TLE4 MAGEA6 HLA-C ATOX1 RAB13 TMEM158 NMT2 S100A9 ANO3 HMG20B RBPMS NUP43 CA12 TRAPPC4 TCF7L1 DYNLT1 ECM1 CCDC85B SELENBP1 STX7 PANK3 ACAP2
BDH2 VPREB3 MME APMAP MAN1A1 IFT25 WLS SMC1A NPRL2 BCAR3 UBQLN2 TEX10 MRTFB AZGP1 TENT4A PRRG1 FBXO11 ANPEP ACADM HBB FAM234B MEIS2 CHI3L1 CSRP2 CAMK2N1
EGR3 TNFSF4 BANP MS4A1 SSX1 FAM162A MAGEA12 GLS CCN1 PRDX6 MMP9 FNBP1L NOSIP ECHDC3 GMPR SEMA4C ASMTL CHST12 MFAP2 TFF3 WIPI1 DCPH1 HGD ABCD3 CCNG2
YME1L1 TSPAN4 CCR7 ERO1B VKORC1 CREM PAX5 PERP LIMA1 LCN2 ZNF580 GPR137B SNX7 RSU1 CXCL12 PRKD3 GBP1 TPST2 HPGD ATP11B TGFB1 VCAM1 PJA1 CTH ATP6V1D
EMX2 DIP2C KLHL2 SERTAD2 MN1 FUCA1 RAG1 ZNF395 FCMR CCL20 SCUBE2 STK39 TCL1A DNTT RIPOR2 CTSA PPP2R5C PLCB1 JMJD6 TM4SF4 DCT ADGRG2 MAPKAPK2 PAGE4 CPNE3
SNAP23 CD22 SF3B5 SLC6A8 GNG12 HIBCH FOXD1 MAGEA3 CLINT1 EFNB3 MYBL1 PTTG1 GM2A CD248 SPRED2 SLC19A2 IDI1 RASGRP1 ARFIP1 RRAS2 FAH CD164 CAP1 FAM8A1 SLC25A24
TSPAN13 TTC39A FGB GLRX HILPDA SMAD1 SEC24A DAB2 ENOPH1 TYR PIK3CD LPCAT1 SST EDN1 ASPH AAMDC MTRR PTPN13 MAGEH1 ACO1 CDC34 RGS13 ARMCX2 FOXG1 SIPA1
ERLIN2 LAMB1 SHROOM2 STAT1 HSD17B2 BACH2 S100A7 GCC2 MYCBP FBN2 BLNK DHRS2 BLVRA PFN2 ENPP1 CXCL14 ESR1 EVA1B HDAC1 PKD2 PMEL SRGN FAM3C LTB PLCXD1
HMGB3 NR4A3 KIAA0753 SHB GNAS TNC PPP1R3C DIPK1A TBC1D16 BLVRB GOLM1 RGS3 MMD UGT2B15 LOXL2 TFPI DPM3 RAP1A MFSD12 HBD CXCL13 OXTR GNG11

Down-regulated or lower (246):
ABLIM1, ACTA2, ADA2, ADGRE5, AEBP1, AK4, ALDH1A1, ALOX5AP, ANK2, ANKRD10, ANOS1, AQP4, ARL4A, ASPN, ASRGL1, ATF4, BAD, BGN, BHLHE41, BICD1, BRD2, BTG1, C3, CA10, CADM1,
CALB1, CALCRL, CANT1, CAPN2, CCN3, CCNB1, CCR1, CCR2, CD93, CHGB, CHL1, CHN2, CHRM3, CILP, CLIC5, COL10A1, COLEC11, CPM, CRYAB, CSDE1, CSGALNACT1, CSRP1, CST3, CTSH, CTSZ,
CYP4B1, DCLK1, DIO2, DKK3, DNAJB1, DNAJB2, DNM1L, DPYSL3, DUSP3, EHF, EIF2S3, EIF4G1, EIF5, EMP3, EPB41L3, EYA2, FABP1, FABP7, FADS1, FCGR2A, FCGR2C, FERMT1, FGL2, FOLR1, FOXL2,
GABRP, GALNT3, GAP43, GAS6, GASK1B, GIMAP6, GLIPR1, GLUL, GNAQ, GOLGA8H, GPI, GPM6A, GPRC5A, GPX2, GRIA2, GSAP, HIP1, HMGCS1, HPRT1, HS3ST1, HSPA6, HSPA8, HSPH1, ID1, ID4,
IFIT3, IL17RB, IL6R, INHBA, IRAK1, IRS2, KCNQ1, KCTD12, KEAP1, KHDRBS3, KLF4, KLF5, KLHDC8A, KLK10, KRT19, KRT7, KRT8, LAMP3, LDLR, LGALS1, LHFPL6, LMCD1, MAB21L2, MAFB, MALL,
MAP1B, MAP3K5, MCAM, MEIS1, MGP, MMP12, MRPS16, MS4A4A, MS4A6A, MSLN, MT1M, MYH11, NAAA, NACC2, NCALD, NCAN, NCK1, NEFH, NEFM, NFIB, NFKBIA, NINJ2, NOS3, NPEPL1, NRXN2,
OBSL1, OTULINL, P2RY14, PAK1, PALLD, PBX3, PEG3, PGC, PHACTR4, PID1, PIP5K1B, PLAT, PLBD1, PLK2, PLN, PMEPA1, PODXL, PON2, POSTN, PRELP, PRNP, PTP4A3, PTPRN2, PTPRO, PTPRZ1,
PUF60, RARRES1, RASSF4, RBM34, RCBTB2, RGS5, RNASE1, RNASE6, RPS6KA1, RUFY3, S100A10, S100A2, SAMHD1, SCD, SCRG1, SERPINB5, SERPINE2, SFRP1, SFRP4, SFTPD, SLC26A2, SLC39A8, SLC3A2, SLC44A4, SLC47A1,
SLC4A4, SLC7A11, SLC7A5, SLPI, SMYD2, SNAP91, SORBS2, SORL1, SPARCL1, SPATS2L, SPIN1, SPINT2, SPOCK2, SQLE, SRSF6, STAR, SULF1, SUV39H1, SYBU, SYNM, TENT5A, TF, TGFA, THY1, TLR4,
TM4SF1, TNFAIP6, TNFSF10, TNNC1, TOMM20, TPPP3, TRIM14, TRIM36, TSPAN7, TSPAN8, TUBB6, VCAN, WFDC1, WSB2, XK, YWHAH, ZBTB16, ZKSCAN1, ZNF551, ZNF586, ZNF652
